LJP006 HME1 3H-HG-6-64-01-3.33
Homo sapiens, Enrichr library LINCS L1000 Chem Pert

Set type: genes differentially expressed after treatment with a drug or compound
Resource: https://clue.io/

Up-regulated or higher (81):
IGL, SPARC, PDE1A, GADD45B, ID3, CDKN1B, ZMAT3, SCD, IKBKE, MEIS2, AVPI1, BHLHE40, RRAGD, PER1, IGFBP2, TSC22D1, XBP1, DDIT3, ITM2A, FOXF1, GEM, SORBS2, NR4A2, INSIG1, NFKBIA,
HMGCR, CDKN1A, RGS1, TSC22D3, SGCE, CYP51A1, DNAJB2, GUSBP11, C7, NPR3, CD34, HEBP1, NIBAN1, ZNF331, ID1, RASGRP1, HSPA6, EFEMP1, IRS2, TOB1, CHL1, PRKACB, NFIL3, BEX3, PHGDH,
ABLIM1, TMT1A, IGLL3P, HOPX, DHCR7, PAM, MOXD1, SIK1, DDIT4, EFNA1, XIST, TBX3, PEG3, NUPR1, ABHD4, RGS2, ID2, RGCC, TRIB3, CXCL12, JCHAIN, MSMO1, HERPUD1, PEG10, ETV1,
ATF3, KRT7, CPS1, CITED2, HES1, FBLN1

Down-regulated or lower (103):
- ADAM28 (ADAM metallopeptidase domain 28)
- AKAP12 (A-kinase anchoring protein 12)
- ALOX5AP (arachidonate 5-lipoxygenase activating protein)
- ANOS1 (anosmin 1)
- ASPH (aspartate beta-hydroxylase)
- ATF5 (activating transcription factor 5)
- AZU1 (azurocidin 1)
- B4GALT5 (beta-1,4-galactosyltransferase 5)
- BCL2A1 (BCL2 related protein A1)
- CCL20 (C-C motif chemokine ligand 20)
- CCL4 (C-C motif chemokine ligand 4)
- CCND1 (cyclin D1)
- CCNE2 (cyclin E2)
- CCNF (cyclin F)
- CD93 (CD93 molecule)
- CDC25A (cell division cycle 25A)
- CDC50B (cell division cycle 50 P4-ATPase accessory subunit B)
- CDK5R1 (cyclin dependent kinase 5 regulatory subunit 1)
- CEMIP2 (cell migration inducing hyaluronidase 2)
- CES1 (carboxylesterase 1)
- CHGB (chromogranin B)
- COL9A3 (collagen type IX alpha 3 chain)
- CP (ceruloplasmin)
- CSTA (cystatin A)
- CTBP1 (C-terminal binding protein 1)
- CTSG (cathepsin G)
- CTSZ (cathepsin Z)
- CXCL1 (C-X-C motif chemokine ligand 1)
- CXCL2 (C-X-C motif chemokine ligand 2)
- CXCL3 (C-X-C motif chemokine ligand 3)
- CXCL8 (C-X-C motif chemokine ligand 8)
- DDX3Y (DEAD-box helicase 3 Y-linked)
- DHRS9 (dehydrogenase/reductase 9)
- DICER1 (dicer 1, ribonuclease III)
- DUSP6 (dual specificity phosphatase 6)
- EHD1 (EH domain containing 1)
- EIF1AY (eukaryotic translation initiation factor 1A Y-linked)
- EOGT (EGF domain specific O-linked N-acetylglucosamine transferase)
- EPB41L3 (erythrocyte membrane protein band 4.1 like 3)
- EREG (epiregulin)
- ETS1 (ETS proto-oncogene 1, transcription factor)
- FASTKD5 (FASTK mitochondrial RNA regulator 5)
- FOSL1 (FOS like 1, AP-1 transcription factor subunit)
- FUT4 (fucosyltransferase 4)
- G0S2 (G0/G1 switch 2)
- GCNT3 (glucosaminyl (N-acetyl) transferase 3, mucin type)
- GNAS (GNAS complex locus)
- HMGA2 (high mobility group AT-hook 2)
- HS3ST1 (heparan sulfate-glucosamine 3-sulfotransferase 1)
- HSPA1A (heat shock protein family A (Hsp70) member 1A)
- ICAM1 (intercellular adhesion molecule 1)
- IER3 (immediate early response 3)
- IL1B (interleukin 1 beta)
- IL1R2 (interleukin 1 receptor type 2)
- IL1RN (interleukin 1 receptor antagonist)
- JUN (Jun proto-oncogene, AP-1 transcription factor subunit)
- KDM5D (lysine demethylase 5D)
- KRT19 (keratin 19)
- MAP2K3 (mitogen-activated protein kinase kinase 3)
- MARCKS (myristoylated alanine rich protein kinase C substrate)
- MARCKSL1 (MARCKS like 1)
- MAT2A (methionine adenosyltransferase 2A)
- MICAL2 (microtubule associated monooxygenase, calponin and LIM domain containing 2)
- MMP9 (matrix metallopeptidase 9)
- MTCL1 (microtubule crosslinking factor 1)
- MYC (MYC proto-oncogene, bHLH transcription factor)
- NEFL (neurofilament light chain)
- NEFM (neurofilament medium chain)
- NID1 (nidogen 1)
- NPY (neuropeptide Y)
- NRG1 (neuregulin 1)
- NRIP3 (nuclear receptor interacting protein 3)
- PCDH7 (protocadherin 7)
- PDGFA (platelet derived growth factor subunit A)
- PFKFB3 (6-phosphofructo-2-kinase/fructose-2,6-biphosphatase 3)
- PHLDA2 (pleckstrin homology like domain family A member 2)
- PI3 (peptidase inhibitor 3)
- PPIF (peptidylprolyl isomerase F)
- PRKCD (protein kinase C delta)
- PRRC2C (proline rich coiled-coil 2C)
- PTGS2 (prostaglandin-endoperoxide synthase 2)
- PTX3 (pentraxin 3)
- RPS11 (ribosomal protein S11)
- S100A12 (S100 calcium binding protein A12)
- SACS (sacsin molecular chaperone)
- SAMSN1 (SAM domain, SH3 domain and nuclear localization signals 1)
- SELENOP (selenoprotein P)
- SERPINA1 (serpin family A member 1)
- SERPINB2 (serpin family B member 2)
- SERPINB9 (serpin family B member 9)
- SLC1A1 (solute carrier family 1 member 1)
- SLC20A1 (solute carrier family 20 member 1)
- SLC7A11 (solute carrier family 7 member 11)
- SNRNP25 (small nuclear ribonucleoprotein U11/U12 subunit 25)
- SPP1 (secreted phosphoprotein 1)
- STK39 (serine/threonine kinase 39)
- STMN2 (stathmin 2)
- TACSTD2 (tumor associated calcium signal transducer 2)
- TBC1D9 (TBC1 domain family member 9)
- TCFL5 (transcription factor like 5)
- TNNT1 (troponin T1, slow skeletal type)
- UGDH (UDP-glucose 6-dehydrogenase)
- WSB2 (WD repeat and SOCS box containing 2)
